# CPC019 MCF7 24H-BRD-K67870070-10.0

Organism: Homo sapiens
Source: Enrichr library LINCS L1000 Chem Pert
Set type: genes differentially expressed after treatment with a drug or compound
Resource: https://clue.io/

Up-regulated or higher (92):
- HTR5A (5-hydroxytryptamine receptor 5A)
- ARIH1 (ariadne RBR E3 ubiquitin protein ligase 1)
- LOX (lysyl oxidase)
- ABCA5 (ATP binding cassette subfamily A member 5)
- PLGRKT (plasminogen receptor with a C-terminal lysine)
- LOC145678
- BCLAF1 (BCL2 associated transcription factor 1)
- LGALS4 (galectin 4)
- ERG (ETS transcription factor ERG)
- CEP68 (centrosomal protein 68)
- ADCYAP1 (adenylate cyclase activating polypeptide 1)
- DUSP22 (dual specificity phosphatase 22)
- ULK2 (unc-51 like autophagy activating kinase 2)
- ARID4B (AT-rich interaction domain 4B)
- AKIRIN2-AS1
- RAB14 (RAB14, member RAS oncogene family)
- NPR2 (natriuretic peptide receptor 2)
- DTL (denticleless E3 ubiquitin protein ligase adapter)
- TAF1A (TATA-box binding protein associated factor, RNA polymerase I subunit A)
- INTS9 (integrator complex subunit 9)
- DIO3 (iodothyronine deiodinase 3)
- ADA (adenosine deaminase)
- DICER1 (dicer 1, ribonuclease III)
- EI24 (EI24 autophagy associated transmembrane protein)
- ZNF407 (zinc finger protein 407)
- FOXC2 (forkhead box C2)
- INVS (inversin)
- PRPF18 (pre-mRNA processing factor 18)
- AKR1A1 (aldo-keto reductase family 1 member A1)
- ITGA2B (integrin subunit alpha 2b)
- IL16 (interleukin 16)
- ABCA6 (ATP binding cassette subfamily A member 6)
- PNLIPRP2 (pancreatic lipase related protein 2 (gene/pseudogene))
- ANGEL2 (angel homolog 2)
- CCDC144A (coiled-coil domain containing 144A)
- CAPN10 (calpain 10)
- DKFZP434A062 (uncharacterized LOC26102)
- PNP (purine nucleoside phosphorylase)
- NEU2 (neuraminidase 2)
- PTPRB (protein tyrosine phosphatase receptor type B)
- DAPK1 (death associated protein kinase 1)
- UBQLN2 (ubiquilin 2)
- IGF1R (insulin like growth factor 1 receptor)
- SFI1 (SFI1 centrin binding protein)
- CLU (clusterin)
- CYLD (CYLD lysine 63 deubiquitinase)
- ENSA (endosulfine alpha)
- PIGB (phosphatidylinositol glycan anchor biosynthesis class B)
- ADRA1A (adrenoceptor alpha 1A)
- AQP7 (aquaporin 7)
- ABCF2 (ATP binding cassette subfamily F member 2)
- ATRAID (all-trans retinoic acid induced differentiation factor)
- CDC42EP4 (CDC42 effector protein 4)
- LAMP2 (lysosome associated membrane protein 2)
- CYBB (cytochrome b-245 beta chain)
- NR0B2 (nuclear receptor subfamily 0 group B member 2)
- PTK2B (protein tyrosine kinase 2 beta)
- SH3BP5 (SH3 domain binding protein 5)
- APBA1 (amyloid beta precursor protein binding family A member 1)
- ARF6 (ARF GTPase 6)
- APOE (apolipoprotein E)
- NPR1 (natriuretic peptide receptor 1)
- FAM234B (family with sequence similarity 234 member B)
- IMPG1 (interphotoreceptor matrix proteoglycan 1)
- PVR (PVR cell adhesion molecule)
- CHRNA4 (cholinergic receptor nicotinic alpha 4 subunit)
- NPTN (neuroplastin)
- EDEM3 (ER degradation enhancing alpha-mannosidase like protein 3)
- TPI1 (triosephosphate isomerase 1)
- PLEKHH3 (pleckstrin homology, MyTH4 and FERM domain containing H3)
- PPWD1 (peptidylprolyl isomerase domain and WD repeat containing 1)
- EPOR (erythropoietin receptor)
- DMWD (DM1 locus, WD repeat containing)
- CAPRIN1 (cell cycle associated protein 1)
- CILP (cartilage intermediate layer protein)
- CHD8 (chromodomain helicase DNA binding protein 8)
- P2RY2 (purinergic receptor P2Y2)
- NQO2 (N-ribosyldihydronicotinamide:quinone dehydrogenase 2)
- CDC20 (cell division cycle 20)
- AASS (aminoadipate-semialdehyde synthase)
- PVALB (parvalbumin)
- L1CAM (L1 cell adhesion molecule)
- ATP6V0A1 (ATPase H+ transporting V0 subunit a1)
- KAT8 (lysine acetyltransferase 8)
- CYP51A1 (cytochrome P450 family 51 subfamily A member 1)
- BTD (biotinidase)
- IVD (isovaleryl-CoA dehydrogenase)
- MIA2 (MIA SH3 domain ER export factor 2)
- CCND2 (cyclin D2)
- KDM4A (lysine demethylase 4A)
- JPT2 (Jupiter microtubule associated homolog 2)
- NRXN2 (neurexin 2)

Down-regulated or lower (84):
- PAFAH1B3 (platelet activating factor acetylhydrolase 1b catalytic subunit 3)
- RPS6 (ribosomal protein S6)
- CD3G (CD3 gamma subunit of T-cell receptor complex)
- ANKRD2 (ankyrin repeat domain 2)
- PSME2 (proteasome activator subunit 2)
- ATP2A3 (ATPase sarcoplasmic/endoplasmic reticulum Ca2+ transporting 3)
- CHCHD7 (coiled-coil-helix-coiled-coil-helix domain containing 7)
- CDKL5 (cyclin dependent kinase like 5)
- RAB3A (RAB3A, member RAS oncogene family)
- APC2 (APC regulator of Wnt signaling pathway 2)
- ENPP1 (ectonucleotide pyrophosphatase/phosphodiesterase 1)
- CROCC (ciliary rootlet coiled-coil, rootletin)
- GGCX (gamma-glutamyl carboxylase)
- CAPRIN2 (caprin family member 2)
- CEP57 (centrosomal protein 57)
- NET1 (neuroepithelial cell transforming 1)
- CD7 (CD7 molecule)
- COPB2 (coat protein complex I subunit beta 2)
- CHI3L1 (chitinase 3 like 1)
- EIF4EBP1 (eukaryotic translation initiation factor 4E binding protein 1)
- DDX19A (DEAD-box helicase 19A)
- HADHB (hydroxyacyl-CoA dehydrogenase trifunctional multienzyme complex subunit beta)
- EED (embryonic ectoderm development)
- ZNF451 (zinc finger protein 451)
- CHD9 (chromodomain helicase DNA binding protein 9)
- CALR (calreticulin)
- ERC2-IT1 (ERC2 intronic transcript 1)
- ADAM3A (ADAM metallopeptidase domain 3A (pseudogene))
- ACACB (acetyl-CoA carboxylase beta)
- AMD1 (adenosylmethionine decarboxylase 1)
- INPP1 (inositol polyphosphate-1-phosphatase)
- ARL1 (ARF like GTPase 1)
- MYDGF (myeloid derived growth factor)
- CRB1 (crumbs cell polarity complex component 1)
- DNAJC2 (DnaJ heat shock protein family (Hsp40) member C2)
- CNTLN (centlein)
- ARRB2 (arrestin beta 2)
- LSR (lipolysis stimulated lipoprotein receptor)
- TM9SF3 (transmembrane 9 superfamily member 3)
- WNT6 (Wnt family member 6)
- WIPF2 (WAS/WASL interacting protein family member 2)
- TNIP1 (TNFAIP3 interacting protein 1)
- KIF14 (kinesin family member 14)
- ASMT (acetylserotonin O-methyltransferase)
- C8orf44 (chromosome 8 putative open reading frame 44)
- ACTB (actin beta)
- EGFR (epidermal growth factor receptor)
- PIN1 (peptidylprolyl cis/trans isomerase, NIMA-interacting 1)
- LRRC41 (leucine rich repeat containing 41)
- CES3 (carboxylesterase 3)
- ZC2HC1C (zinc finger C2HC-type containing 1C)
- ANXA3 (annexin A3)
- ALDOC (aldolase, fructose-bisphosphate C)
- CASKIN2 (CASK interacting protein 2)
- ERBB2 (erb-b2 receptor tyrosine kinase 2)
- CLEC5A (C-type lectin domain containing 5A)
- DUSP3 (dual specificity phosphatase 3)
- EXOSC5 (exosome component 5)
- APOL5 (apolipoprotein L5)
- GTF2A2 (general transcription factor IIA subunit 2)
- TPD52L2 (TPD52 like 2)
- ASB1 (ankyrin repeat and SOCS box containing 1)
- CNOT4 (CCR4-NOT transcription complex subunit 4)
- FOLH1 (folate hydrolase 1)
- MYL9 (myosin light chain 9)
- COL4A6 (collagen type IV alpha 6 chain)
- TMCO1 (transmembrane and coiled-coil domains 1)
- LAGE3 (L antigen family member 3)
- H3C11 (H3 clustered histone 11)
- STAT5B (signal transducer and activator of transcription 5B)
- GABRA4 (gamma-aminobutyric acid type A receptor subunit alpha4)
- NPEPL1 (aminopeptidase like 1)
- TBP (TATA-box binding protein)
- ARHGAP35 (Rho GTPase activating protein 35)
- DYNLL1 (dynein light chain LC8-type 1)
- CALCRL (calcitonin receptor like receptor)
- RHOV (ras homolog family member V)
- BNC2 (basonuclin zinc finger protein 2)
- IQGAP1 (IQ motif containing GTPase activating protein 1)
- NOP14-AS1 (NOP14 antisense RNA 1)
- JMJD6 (jumonji domain containing 6, arginine demethylase and lysine hydroxylase)
- RFX5 (regulatory factor X5)
- MNAT1 (MNAT1 component of CDK activating kinase)
- DIAPH1 (diaphanous related formin 1)
